Set: LJP006 PC3 24H-MK-2206-3.33
Species: Homo sapiens
Database: Enrichr library LINCS L1000 Chem Pert
Set type: genes differentially expressed after treatment with a drug or compound
Resource: https://clue.io/

Up-regulated or higher (48):
- ABHD6 (abhydrolase domain containing 6, acylglycerol lipase)
- ACSF2 (acyl-CoA synthetase family member 2)
- ALDH5A1 (aldehyde dehydrogenase 5 family member A1)
- ASS1 (argininosuccinate synthase 1)
- BST2 (bone marrow stromal cell antigen 2)
- C14orf132 (chromosome 14 open reading frame 132)
- CAV1 (caveolin 1)
- CCN1 (cellular communication network factor 1)
- CCN2 (cellular communication network factor 2)
- CEACAM6 (CEA cell adhesion molecule 6)
- CLIC5 (CLIC family member 5)
- COMP (cartilage oligomeric matrix protein)
- CYP4B1 (cytochrome P450 family 4 subfamily B member 1)
- FEZ2 (fasciculation and elongation protein zeta 2)
- FGF9 (fibroblast growth factor 9)
- FZD2 (frizzled class receptor 2)
- GPNMB (glycoprotein nmb)
- GSN (gelsolin)
- HPGD (15-hydroxyprostaglandin dehydrogenase)
- IFI6 (interferon alpha inducible protein 6)
- IFITM1 (interferon induced transmembrane protein 1)
- INPP4B (inositol polyphosphate-4-phosphatase type II B)
- ITGB5 (integrin subunit beta 5)
- LAPTM4B (lysosomal protein transmembrane 4 beta)
- LDLR (low density lipoprotein receptor)
- LGALS3BP (galectin 3 binding protein)
- LGALS8 (galectin 8)
- MEIS1 (Meis homeobox 1)
- MSLN (mesothelin)
- MUC16 (mucin 16, cell surface associated)
- NFATC3 (nuclear factor of activated T cells 3)
- OLFML2A (olfactomedin like 2A)
- OSBPL1A (oxysterol binding protein like 1A)
- PLXNB1 (plexin B1)
- PPL (periplakin)
- RGL1 (ral guanine nucleotide dissociation stimulator like 1)
- SELENBP1 (selenium binding protein 1)
- SMAD3 (SMAD family member 3)
- SMC1A (structural maintenance of chromosomes 1A)
- SST (somatostatin)
- TIMP2 (TIMP metallopeptidase inhibitor 2)
- TIMP3 (TIMP metallopeptidase inhibitor 3)
- TM4SF1 (transmembrane 4 L six family member 1)
- TNS3 (tensin 3)
- TRIB1 (tribbles pseudokinase 1)
- TSPAN4 (tetraspanin 4)
- WNK1 (WNK lysine deficient protein kinase 1)
- WT1 (WT1 transcription factor)

Down-regulated or lower (47):
- GAP43 (growth associated protein 43)
- SERPINA1 (serpin family A member 1)
- NDRG1 (N-myc downstream regulated 1)
- LYN (LYN proto-oncogene, Src family tyrosine kinase)
- IL13RA2 (interleukin 13 receptor subunit alpha 2)
- MIR9-1HG (MIR9-1 host gene)
- ASCL1 (achaete-scute family bHLH transcription factor 1)
- NRN1 (neuritin 1)
- GUCY1A1 (guanylate cyclase 1 soluble subunit alpha 1)
- SESN1 (sestrin 1)
- MMP1 (matrix metallopeptidase 1)
- PLOD2 (procollagen-lysine,2-oxoglutarate 5-dioxygenase 2)
- S100A7 (S100 calcium binding protein A7)
- TNC (tenascin C)
- STAT3 (signal transducer and activator of transcription 3)
- P4HA2 (prolyl 4-hydroxylase subunit alpha 2)
- WSB1 (WD repeat and SOCS box containing 1)
- COL1A2 (collagen type I alpha 2 chain)
- CTBP2 (C-terminal binding protein 2)
- PTX3 (pentraxin 3)
- HAL (histidine ammonia-lyase)
- BNIP3 (BCL2 interacting protein 3)
- SFN (stratifin)
- VCAN (versican)
- MSMB (microseminoprotein beta)
- SCN3A (sodium voltage-gated channel alpha subunit 3)
- DDIT4 (DNA damage inducible transcript 4)
- NCAM1 (neural cell adhesion molecule 1)
- PTPRZ1 (protein tyrosine phosphatase receptor type Z1)
- MAPKAPK3 (MAPK activated protein kinase 3)
- GLIPR1 (GLI pathogenesis related 1)
- MMP12 (matrix metallopeptidase 12)
- CXCL8 (C-X-C motif chemokine ligand 8)
- SOD2 (superoxide dismutase 2)
- ID2 (inhibitor of DNA binding 2)
- PMP2 (peripheral myelin protein 2)
- PDE4B (phosphodiesterase 4B)
- SERPINA3 (serpin family A member 3)
- SCRG1 (stimulator of chondrogenesis 1)
- PRKACB (protein kinase cAMP-activated catalytic subunit beta)
- PLAAT1 (phospholipase A and acyltransferase 1)
- RETREG1 (reticulophagy regulator 1)
- ZEB1 (zinc finger E-box binding homeobox 1)
- RAB31 (RAB31, member RAS oncogene family)
- NAMPT (nicotinamide phosphoribosyltransferase)
- MLLT11 (MLLT11 transcription factor 7 cofactor)
- GLDC (glycine decarboxylase)
